Organism: Homo sapiens
Source: Enrichr library LINCS L1000 Chem Pert
Set type: genes differentially expressed after treatment with a drug or compound
Resource: https://clue.io/

Up-regulated or higher (84):
- ST3GAL6 (ST3 beta-galactoside alpha-2,3-sialyltransferase 6)
- CYTH1 (cytohesin 1)
- ABI2 (abl interactor 2)
- DDR1 (discoidin domain receptor tyrosine kinase 1)
- MOG (myelin oligodendrocyte glycoprotein)
- PLS1 (plastin 1)
- CEP85 (centrosomal protein 85)
- BUB1 (BUB1 mitotic checkpoint serine/threonine kinase)
- ATP6V0A1 (ATPase H+ transporting V0 subunit a1)
- CCDC144A (coiled-coil domain containing 144A)
- ANP32A (acidic nuclear phosphoprotein 32 family member A)
- LGI1 (leucine rich glioma inactivated 1)
- STAMBP (STAM binding protein)
- BABAM2 (BRISC and BRCA1 A complex member 2)
- APOBEC3A (apolipoprotein B mRNA editing enzyme catalytic subunit 3A)
- KLK3 (kallikrein related peptidase 3)
- NTRK2 (neurotrophic receptor tyrosine kinase 2)
- CTSE (cathepsin E)
- PNLIPRP2 (pancreatic lipase related protein 2 (gene/pseudogene))
- ARPC2 (actin related protein 2/3 complex subunit 2)
- ARSL (arylsulfatase L)
- BPESC1 (blepharophimosis, epicanthus inversus and ptosis candidate 1)
- NPBWR2 (neuropeptides B and W receptor 2)
- CHRNA3 (cholinergic receptor nicotinic alpha 3 subunit)
- RARB (retinoic acid receptor beta)
- TIPARP (TCDD inducible poly(ADP-ribose) polymerase)
- HS3ST3A1 (heparan sulfate-glucosamine 3-sulfotransferase 3A1)
- ADA (adenosine deaminase)
- DYRK1B (dual specificity tyrosine phosphorylation regulated kinase 1B)
- ARFIP1 (ARF interacting protein 1)
- APBA1 (amyloid beta precursor protein binding family A member 1)
- FOXG1 (forkhead box G1)
- CDK10 (cyclin dependent kinase 10)
- SLC5A6 (solute carrier family 5 member 6)
- NPHP4 (nephrocystin 4)
- GPER1 (G protein-coupled estrogen receptor 1)
- ABAT (4-aminobutyrate aminotransferase)
- CYP1A2 (cytochrome P450 family 1 subfamily A member 2)
- NSUN5 (NOP2/Sun RNA methyltransferase 5)
- DENR (density regulated re-initiation and release factor)
- LOC400084
- KERA (keratocan)
- ARID5B (AT-rich interaction domain 5B)
- ITGB3 (integrin subunit beta 3)
- BMAL1 (basic helix-loop-helix ARNT like 1)
- CCNB2 (cyclin B2)
- RC3H2 (ring finger and CCCH-type domains 2)
- ECEL1 (endothelin converting enzyme like 1)
- CREBZF (CREB/ATF bZIP transcription factor)
- PMP22 (peripheral myelin protein 22)
- BTBD2 (BTB domain containing 2)
- ADH5 (alcohol dehydrogenase 5 (class III), chi polypeptide)
- DCAF6 (DDB1 and CUL4 associated factor 6)
- ATF7IP (activating transcription factor 7 interacting protein)
- IL13RA1 (interleukin 13 receptor subunit alpha 1)
- PRCP (prolylcarboxypeptidase)
- IKBKE (inhibitor of nuclear factor kappa B kinase subunit epsilon)
- BCL6 (BCL6 transcription repressor)
- CCT8 (chaperonin containing TCP1 subunit 8)
- PMPCA (peptidase, mitochondrial processing subunit alpha)
- RECK (reversion inducing cysteine rich protein with kazal motifs)
- ADRA2A (adrenoceptor alpha 2A)
- RAB11FIP2 (RAB11 family interacting protein 2)
- CREBBP (CREB binding lysine acetyltransferase)
- FLNA (filamin A)
- CCDC59 (coiled-coil domain containing 59)
- ACLY (ATP citrate lyase)
- LAP3 (leucine aminopeptidase 3)
- CCKBR (cholecystokinin B receptor)
- CASP6 (caspase 6)
- C11orf71 (chromosome 11 open reading frame 71)
- NR2F6 (nuclear receptor subfamily 2 group F member 6)
- HEMK1 (HemK methyltransferase 1, mitochondrial release factors N(5)-glutamine)
- DPM2 (dolichyl-phosphate mannosyltransferase subunit 2, regulatory)
- APOBEC3B (apolipoprotein B mRNA editing enzyme catalytic subunit 3B)
- INVS (inversin)
- ZNF586 (zinc finger protein 586)
- GLP2R (glucagon like peptide 2 receptor)
- ARHGEF7 (Rho guanine nucleotide exchange factor 7)
- CGREF1 (cell growth regulator with EF-hand domain 1)
- EPS8 (EGFR pathway substrate 8, signaling adaptor)
- CENPS (centromere protein S)
- CEP57 (centrosomal protein 57)
- TRIM13 (tripartite motif containing 13)

Down-regulated or lower (66):
ABCG1, ADCK2, AKT1, ANGEL2, ANK1, ANKRD12, ANO1, ANO2, APMAP, APOOL, APRT, ARHGAP35, ARID4A, ATN1, B3GALT1, BCLAF1, BRD3OS, C6orf62, CALU, CARMIL1, CASKIN2, CD81, CDC14B, CDKN2D, CEP164,
CLN3, CRCT1, CTRB2, DAXX, DDX28, DNPH1, DPY19L2P2, ENPP1, EP300, FAM131B, FDFT1, GRIN1, GTF2E2, HLA-DRA, IMPDH1, ITSN1, KIF22, KNOP1, LCK, LHX1, MELK, MIF, MTCL1, NABP1, NOX4,
NPR2, NR2E3, OR2W1, PPIE, PPP1R17, PPP6C, PPWD1, PTPRC, PVR, RAC2, SH3BP5, SQSTM1, SYK, TMEM230, WWC2, XBP1

Gene list: CPC009 A549 6H-methylprednisolone-10.0
